Set: type 1 diabetes mellitus 9744 rat GSE4990 sample 474
Species: Rattus norvegicus
Database: Enrichr library Disease Perturbations from GEO
Study: GSE4990
Set type: genes differentially expressed in disease samples or models against controls
Resource: http://www.ncbi.nlm.nih.gov/geo/

Up-regulated or higher (227):
Ubb, Satb1, Xdh, C3, Cd3g, Mrps6, Zap70, Gpx1, Cox7a2l, Spn, Prkcq, Tbc1d10c, Ifitm1, Gm2a, Taldo1, Lyz2, LOC362795, Cic, Tcrb, Rab5if, Ndufa10, Litaf, Dus1l, Ndufb2, Hbb-b1,
Mcpt1, Tnip1, Ctrc, LOC685020, mt-Co1, Ncf4, Rpl10a, Ran, Grk6, Sdf4, Rpl41, LOC257642, Ndufa12, Leprotl1, Cela1, Rpl31, Uqcr10, Prr13, Akr1a1, Runx1, LOC100362049, Atp6v0e1, Clps, Srgn, Hat1,
Uqcrh, Cd7, Sptan1, Rps21, Plek, RT1-Da, Washc3, Cpb1, Asb2, Atp5f1e, Ywhab, Ndufa1, mt-Nd1, Rpl7a, Eef1b2, Tcf7, Vim, Plp2, Coro1a, Amy2a3, Lck, Tmem258, Eif2s2, Cel, Ckap5,
Rps3, Mzb1, Rbbp4, Rpl34, Fcnb, Psma6, Arpc3, Clptm1l, Coa8, F2r, Cd74, Nup205, Cela3b, Rps11, Cox4i1, P4hb, Tnfrsf25, Nrros, RGD1564318, Cd68, Txn1, Pnlip, Lsm4, Polr2g, Tprg1l,
Gyg1, Rpl37a-ps12, Ndufb9, Rps4x, Tram1, Pnliprp1, Pdcd5, Rps14, Mpnd, Mki67, Prdx2, Pcbp1, Fcer1g, Prnp, Rpsa, Sla, Glrx, Rps16, Abcf1, Rnf14, Nedd8, Cops9, RGD1311300, Ubxn1, Rpl22,
Rps29, Rac2, Tm2d3, Tspan13, Crip1, Uqcrq, Pigx, Pitpna, Tcrg, Rps3a, Dock11, S100a11, Rpl12, Rpl38, Rps23, Rpl5, Rpl23, Rpl28, Emb, Nup210, Id2, Ppp1cc, Wtap, Pip4k2a, Anxa2,
Eif3f, Uba52, LOC683399, Klra17, Rpl35, Arhgap11a, Rpl27a, Rpl37, Eef1a1l2, LOC100362543, Prss3, Rps12, Rps18, Cpa2, Micos10, HBA1, Ubc, Laptm5, Il18r1, Upp1, Lcmt1, S100a4, Slfn3, Serpinb6b, mt-Nd2,
Gdf1, Inpp5b, Slpi, Rps28, Itm2c, Rps27, Mrfap1, Skap1, Pgam1, Yars1, Itgal, Rnase2, Atp5mf, Actg1, Cox6b1, Rpl32, Dram1, Rps8, LOC100363838, Rps2-ps42, Ifi27l2a, Hbb-bt, Rpl29, Ube3al1, Rpl9,
H2az1, Stmn1, Prss1, Rnase1, Chi3l1, Ctrb1, Hspa5, Olfm1, Entrep3, Ano6, Atp5f1c, Anp32b, Mtrex, Psmb4, Ccr6, Gzma, Rpl18a, LOC366772, Acot7, Cela2a, Il7r, Dpysl2, Fn1, Ndufb5, Pclaf,
Hmgn1, Tma7

Down-regulated or lower (373):
Cd63, Cmah, Psmb10, Tm9sf2, U2af1, Rbm39, Hnrnpl, Tmco1, mt-Nd3, Pafah1b1, Mafb, Cybb, Spop, Cox8a, Rpl24, Junb, Clta, Smpdl3a, Trmt112, Ctsd, Rbm3, Hmgn3, Serinc1, Rpl6, Bcap31,
Snd1, Bcas2, Atp5pb, Parp1, Rpl36a, Tmsb4x, Edem2, Iglc1, Fcgr2al1, Herpud1, Cd69, Pgk1, Cmtm3, Bin1, Cd37, Sdcbp, Nucleolin, Snn, Tent5c, Jund, Csk, Enpp3, Anxa3, Morf4l2, Sfr1,
Nck1, Mospd2, Ctsc, RT1-Db1, Blnk, Zfp36l1, Ly6e, Sod1, Ccnl1, Fut8, Eif4a2, Atp5f1b, Psma1, Hnrnpk, Casp1, Hnrnpab, Ptpn6, Rpl10, Tmem59, Syvn1, Btg1, RT1-DMb, Cyb561a3, Hprt1, M6pr,
Acadm, Vcam1, Igg-2a, Calm1, Fth1, Tmem14c, Psap, Ivns1abp, LOC100360491, Stk17b, RT1-A3, Rplp1, Prdx1, Degs1, Wsb1, Sdhc, Glul, Slc25a3, Atp5f1d, Tmbim4, Pfn1, RT1-S3, Irag2, Glo1, Cnbp,
Ctsz, Ndufs2, Tubb5, Plscr1, Hsd17b10, Ptpn18, Cxcr4, Ptprcap, Sft2d1, RT1-T24-4, Cct4, Tpt1, LOC686380, Ctsa, Irak3, Fermt3, Atp6v0d1, Lmbrd1, Rps19, Rps10, Psmb9, Hcls1, Rhoa, Ms4a1, LOC100363606,
Sat1, Sdf2l1, Tmem123, Sec13, Ssr4, Dazap2, Dnajb9, Ets1, Sdha, Vdac2, Rps17, Pla2g2d, Fau, Sar1b, Atf4, Ldhb, C1qc, Abi1, Eif3m, Cd24, Ccng2, Cdc50a, Ube2e1, Arf4, Gbp2,
Ap2m1, Ostf1, Vasp, Fbxl5, Eef1g, Pdia4, S100a10, RGD1309362, Lamp2, Fam111a, Clk1, Cst3, Uhrf2, Tcp1, Cand1, C1h9orf40, Rpl22l1, Irf1, Trim5, Klf4, Evi2a, Btg2, Timm23, Hsp90ab1, Pxdc1,
Rnf13, Mmp12, Naca, Hmgb1-ps33, Zfp36, Atp6v0c, Apoe, Sec61b, Cd164, Sumo2, H3f3b, Ltb, C1qa, Birc3, Yjefn3, Cxcl16, Laptm4a, Lgals3, Ube2j2, Uqcrfs1, Hnrnpm, Vdac3, Rpl4, Cstb, Gapdh,
Hnrnpu, Gdi1, Arhgap45, Hnrnph1, Irf8, Pdia3, Fos, Pdia6, Grn, Rps9, Actb, Pou2af1, Lgmn, Selenop, Ublcp1, Rarres1, Psmb1, Evi2b, Swap70, Dnase1l3, Ywhaz, Rpn2, Hpgd, Ptges3, Fosb,
Rps15, Bank1, Arpc1b, Ldha, Sdhd, Atp1b3, Selenos, Ggta1, Aldoa, Erp29, C1qb, Srsf5, Dusp1, Klf6, Cr2, Psma4, Myl6, Copa, Atp6ap1, Arf6, Ddit4, Cap1, Ptprc, Chchd2, Ctse,
Pnrc1, Fcna, Btf3, Cct3, Ptp4a1, Pkib, Ddost, Ybx1, Rhob, Ptma, Gpnmb, Rnaset2, Ctsb, Ripor2, Cd79b, Ptcd3, Jun, Stx7, Atp1b1, Cotl1, B3gnt5, Egr1, Tbk1, Fam3c, Naaa,
Sh2b3, Ly6c, Wdr1, Cmtm6, Ly86, Csf1r, Zfand6, Abcg3l4, Gtf2a2, Slc66a3, Psmc2, Fcrla, Btk, mt-Co2, Eif4a1, LOC100361467, Smim14, Clk4, Eif5a, Mx1, Glrx3, Ywhag, Comt, Srsf1, Tsc22d3,
Atg3, Nptn, Ctss, Rpl8, Marcksl1, Tuba1c, Lcp1, Egfr, Nfe2l2, Ube2d3, Arf1, Dpp7, Rpl14, Il2rg, Hsp90b1, Hck, Spint2, Ighg1, Tmem176b, Emc2, Clic2, Slfn2, Tmem176a, Acp5, Snx2,
Ctsh, Ifi30, Chuk, Rpl11, Vps4b, Ftl1, Rpl27, Tpm4, Rpl17, Bst1, Snrpf, Hexb, Cct2, Ifgga2l1, Tax1bp1, Fus, Commd8, Coro1b, Manf, Selenof, Fcmr, Slc28a2, Traf5, LOC100912041, Npc2,
Selenok, LOC100912093, Tec, Cox5b, Sh3bp5, P2rx4, Ggh, Rnf44, Rilpl2, Rhoh, Ywhah, Ier2, Msn, LOC688090, Ciao2a, Rgs1, C1qbp, Syk, Tmed2, Rab1a, Lmo2, Gga2, Ist1
